Gene list: GSE155612 Mettl3 flox-OE-Mettl3KO Mm Islet
Species: Homo sapiens
Database: Enrichr library Diabetes Perturbations GEO 2022
Study: GSE155612
Set type: genes differentially expressed in disease samples or models against controls
Resource: https://appyters.maayanlab.cloud/#/Gene_Expression_T2D_Signatures

Up-regulated or higher (176):
AANAT, ACOXL, ACTRT3, ADAM32, ADRA1A, AHSG, AKR1D1, ALOX5, AMY2B, APCS, APOC1, ASB16, ASPHD2, ATP4A, ATP6V1C2, AZGP1, BARHL1, BARHL2, BHMT, BMP15, CALCR, CAPN9, CCDC178, CCDC180, CDK15,
CIMIP2A, CLCN1, CLEC12B, CNGA1, CNNM1, COX4I2, COX6A2, CPLX3, CPNE6, CRABP1, CRHR1, CRYBB1, CSF3, CTNNA3, CTXN3, DGKI, DNAJC24, DOC2A, DOK7, DSG3, DUSP13B, DYDC2, EGR4, ELFN1, EPB41L4A,
EPHA5, ETNPPL, FAM151A, FAM47E, FBXO40, FEZF2, FFAR3, FGA, FMO3, FOXN1, GAD1, GNG13, GP2, GPR151, GRHL3, GRID2IP, GRM4, GUCY2F, HIGD1C, HOXD11, HPCA, HPD, HRH3, HS3ST2, HS3ST5,
HTR2A, IGFBP2, IGFLR1, ITGAD, KCNF1, KCNH5, KCNJ12, KCNK4, KRTAP29-1, LGI3, LINGO3, LKAAEAR1, LRRC10, LRRC38, LSMEM1, LY6G6D, LYVE1, MAFA, MANSC4, MCOLN3, METTL21C, MIOX, MLF1, MSLN, MSTN,
MYADML2, MYO3A, MYOC, NEUROD2, NHLH2, NNAT, NPY, NR2E1, NRL, NRN1L, OPN1SW, OPRM1, OTX1, P2RY12, P2RY6, PATE2, PAX2, PCDHB13, PDE6C, PDIA2, PHEX, PLG, PMFBP1, PNLIPRP2, POPDC2,
POU3F3, PPP1R1A, PPP1R27, PRKAG3, PRND, PROK1, PRR22, PRSS38, PRSS53, PTF1A, RAB42, RAD51AP2, RFX4, RNF183, RPP25, RSPH14, RXFP2, RXFP3, SAA1, SCRT2, SEC14L5, SERPINI2, SFTPC, SGCA, SGCZ,
SIM2, SLC1A3, SLC22A7, SLC2A2, SLC5A5, SOST, SPOCD1, SPTA1, STPG3, STRA8, TBX18, TEX11, TMEM182, TMEM210, TMEM215, TNFRSF9, TNNC2, TNNI3K, TRH, TRPM5, UBE2T, UBE2U, UST, VWA5B1, YY2,
ZP2
